Organism: Homo sapiens
Source: Harmonizome dataset Tahoe Therapeutics Tahoe 100M Perturbation Atlas
Set type: drug perturbation
Association: gene-drug perturbation associations by differential expression of gene following drug perturbation
Measurement: gene expression by RNA-seq

Increased expression (100):
GAPDH, FTL, MT2A, HSP90B1, VIM, HSP90AB1, ENO1, PTMA, B2M, STC1, MKI67, KYNU, TPM4, TOP2A, RPS6, ITGA2, CALR, CENPF, TMSB10, EIF1, TXNRD1, AKAP12, NUCKS1, RPS8, PKM,
FTH1, P4HA1, CD44, TPI1, ANKRD11, RPLP1, CXCL8, SPARC, MT1X, SMC4, RPL23, RACK1, RPL35A, HSP90AA1, CANX, PDIA3, TXNIP, CHCHD2, PABPC1, EGR1, RPL34, SEPTIN7, LGALS1, LAMB1, CBX3,
S100A10, RPL12, S100A6, KPNB1, TIMP1, S100A9, SLC7A11, RPLP0, TUBA1B, RPS2, RPS13, PRR11, ARPC2, RPL28, SEC61G, ANTXR2, ATF4, MAP1B, EEF2, RPL37A, DGKD, RPS11, NPM1, RPL32, RPL19,
PDIA4, NFE2L2, RPL7, YBX3, CD99, YWHAE, RPS25, COG5, INHBA, HLA-B, RPL36, YBX1, GOLGB1, EDIL3, CALM1, SFTPA2, SERPINH1, SCAF11, RPS14, UBC, MTPN, RPS4X, ACTR3, ARL6IP1, P4HB

Decreased expression (100):
COL6A3, ZC3HAV1, GRB10, IGFBP3, FN1, EGFR, DST, SDK1, TRIO, KCNMA1, NALF1, COL5A1, SEMA5A, DDX60, TNS3, PDE4D, RBMS3, GBE1, ZBTB20, KCNQ5, SPAG9, RIGI, AGAP1, PARP14, AUTS2,
ZNF804A, RSAD2, IFIT3, CADM1, TENM3, GFPT1, TENT5A, GLS2, PSD3, BRIP1, HNRNPA2B1, IMMP2L, NAV2, SOX5, MDM2, HYCC1, CHD9, IFIT2, CDH12, SAMD9, PRSS23, DENND1A, INTS6, LOXL2, PRELID2,
AKT3, TNNC1, KDM4B, PLCB4, NAV3, KCTD16, WSB1, WARS1, MYCBP2, ZNF638, TAS2R14, SEL1L, ARHGEF10, MAP4K4, ANK2, FNIP1, SLC5A3, IFIH1, HDAC9, MMP12, HSPG2, PARD3, MYOF, KDM3B, RPTOR,
SEMA3D, TIMP3, GLCCI1, CD55, RNF213, SUN1, AEBP2, LRRC23, CTIF, FER, AFAP1, MAD1L1, FUS, SH3RF3, PHEX, HS6ST3, PTPRJ, SNX14, PLAGL1, DHRSX, SYT1, LPP, TRIM72, COMMD10, UBE2E2

Gene list: APTO-253_H4
APTO-253 perturbation in H4 cell line (Tahoe Therapeutics)
